Organism: Homo sapiens
Source: Harmonizome dataset CM4AI KOLF21J CRISPRi Gene Perturbation Atlas
Set type: gene perturbation
Association: gene-gene perturbation associations by differential expression of gene A following perturbation of gene B
Measurement: gene expression by RNA-seq

Increased expression (228):
DHRS9, CHIT1, SUCNR1, PCDHB13, SLC6A1, THSD8, NTRK1, RNF17, HTR6, GPRASP1, SLC26A4, DCAF4L1, PCDHB9, MYCT1, CD8B, HTR4, MMP20, SPHK1, RETN, ISL1, SAPCD1, HTRA4, MASP2, TNIP3, OR12D2,
CXCL2, GARIN6, POSTN, TRPV6, DIPK1C, TAL2, DIPK2B, KRT20, TOMM20L, IL5RA, GJB5, AADACL4, DSG3, LYVE1, SIGLEC9, PAEP, OCSTAMP, MAGED4, IL18R1, SLC22A7, PRR29, OIT3, CYP7A1, HMX1, LUZP4,
PNLDC1, ANKRD42-DT, ZAP70, IZUMO4, CLEC14A, MRC1, MEIOSIN, B3GNT6, KRT77, C1GALT1C1L, STEAP4, SOX18, MILR1, RAB41, PCDHA3, RPS14, DMP1, OR2T8, TEDDM1, PCDHB10, TRIM67, VSX2, CCR6, PAK1IP1, GDF6,
LTK, HTR3D, GCSAM, CYP4F8, ASB4, ATP13A5, CYP26C1, GPX6, G6PC1, NSG2, PDIA2, SLC46A2, ADGRE3, SLC26A1, MYOCOS, LRRC8E, GPR52, TMEM275, PNMA8B, SPATS1, HRH1, GJA5, CFHR4, PIGR, RNF150,
FAM153A, XAGE3, NT5C1B, POU4F1, KRT3, GP1BB, TIGIT, FEZF2, SPRN, TSPAN32, ARHGAP40, ENTPD5, PRR15L, C9orf57, ACKR2, NUTM2F, NUTM2D, CARNS1, IL18RAP, ERICH3, LCNL1, RGSL1, PRSS33, AGAP2, KLK7,
NCR3, P2RX2, TEX19, ART1, VWA3B, LYPD5, FIBIN, TRIM50, NIPAL4, HMGCS2, MAP3K19, PCP2, SPATA31A1, PPEF2, CHRM1, RHAG, TGM5, PPP4R4, DMRTB1, GCNT3, PITX3, APOA5, OSR2, PSMB6, PLA2G1B,
OR14A2, C4BPA, PHACTR3, LRRC74A, CD86, CLCF1, LEP, LRRC74B, CCDC83, C5orf46, MARCO, IL23R, PRSS21, STOML3, HSF2, HTR1F, KHK, SPNS2, ILDR2, TMEM215, PLCZ1, REEP5, SVIP, ZBED8, PPP1R1A,
PAF1, FAM43A, DCXR, COX6B1, HSPD1, SHROOM4, FTL, PTDSS1, IFT140, NIPA2, RPS19BP1, IRX1, DUSP1, TPD52L2, PAX5, CIB1, ARL2BP, CAPN6, ATP2B4, ADGRA2, RCCD1, PIGL, RNF4, NAP1L3, RASSF2,
KCNK12, NARS1, NEFL, POLR1C, LMBR1L, SLC25A4, MUS81, WIPI2, FBXO31, ANKRA2, PCDHGA6, ALG9, COX4I1, SLC49A4, ZNF354B, CCDC126, METTL27, MIF4GD, TYW3, FANCE, WASHC5, SHANK1, BRD3, MAP3K5, DHRS1,
ASB1, HCCS, RADX

Decreased expression (122):
EFEMP2, PPP1R3C, C5orf58, ECRG4, TACR2, KYNU, CD80, TRPM7, NPSR1, PDE7B, TMEM100, APLN, ZMYND15, CHRFAM7A, PTK6, DKK2, CDR2, GYS2, HBZ, ITIH6, TTLL2, NWD2, FIBCD1, NR4A3, BRINP2,
ARHGEF10, LILRB3, RAI2, IGFL4, SIAH3, SLC22A8, FCMR, CRACD, SLC22A31, H1-6, HPGDS, CNRIP1, SYT15B, UNC5C, ART4, C4orf50, P2RY13, SIX1, RPS21-DT, RAD21L1, EFCAB9, GSTT2B, ALG10B, F2RL2, VCX3B,
GPR83, KIAA1755, FCN3, CREB1, PNMA3, IL15RA, VPS35L, PTPN23, PTPRN2, IL40, CRACDL, ATAD2, NUFIP2, PPM1A, NCOA3, MAP7D1, ZBTB20, TYW1, PACS1, MX2, CCNE2, KLHL11, SPEN, ZNF543, PLEKHA8,
MCU, JHY, TENM1, CYP20A1, GNA13, GFM1, VHL, COBL, TPST1, CNIH2, FBXO4, DYNC1LI1, B3GALNT2, MAP4K3, PRPF40B, TNFRSF18, TRIM14, CCDC158, PIH1D2, ANKS3, RASSF4, ST3GAL2, SEMA4F, ICA1, CCDC61,
NMB, NOC2L, MGRN1, PACRG, UBXN1, NIFK, FHIP2B, PRPF38A, SYDE1, EXT1, EFS, ENG, INTS6, ZNF551, TADA1, NSRP1, CRYGB, SMC4, CCDC88A, HAUS5, CYP2B6, PINLYP

Set: NKX2-5
NK2 homeobox 5. This gene encodes a homeobox-containing transcription factor. This transcription factor functions in heart formation and development. Mutations in this gene cause atrial septal defect with atrioventricular conduction defect, and also tetralogy of Fallot, which are both heart malformation diseases. Mutations in this gene can also cause congenital hypothyroidism non-goitrous type 5, a non-autoimmune condition. Alternative splicing results in multiple transcript variants. [provided by RefSeq, Oct 2009] (NCBI Entrez Gene Database, 1482)
